Gene list: CPC015 MCF7 6H-alclometazone dipropionate-10.0
Species: Homo sapiens
Database: Enrichr library LINCS L1000 Chem Pert
Set type: genes differentially expressed after treatment with a drug or compound
Resource: https://clue.io/

Up-regulated or higher (11):
AICDA, CCDC198, CCKBR, CPNE6, GABRG2, GPR31, ITGB1BP1, NPRL3, PSMD10, SOS2, UBR7

Down-regulated or lower (6):
ARHGAP28 CALU CDK16 CUL4B HOXB8 KRT5
